Imiquimod (maleate)_Hs 766T
Homo sapiens, Harmonizome dataset Tahoe Therapeutics Tahoe 100M Perturbation Atlas

Imiquimod (maleate) perturbation in Hs 766T cell line (Tahoe Therapeutics)

Set type: drug perturbation
Association: gene-drug perturbation associations by differential expression of gene following drug perturbation
Measurement: gene expression by RNA-seq

Increased expression (100):
MTSS1, TRIO, CD55, TIMP3, AHNAK, SLC35F3, PHLDB2, MEF2A, KCNMA1, PDLIM5, LMO7, PTK2, RAI14, ST3GAL6, PALM2AKAP2, MACF1, AKAP13, FLNB, HSPA5, PDE4D, ITCH, PSD3, LAMC2, ABI3BP, BCAR3,
ASAP1, ARFGEF2, FNIP1, NRIP1, ADAMTS16, SLC5A3, CEMIP, MYOF, ASAP2, DOCK5, DPYD, SPAG9, MYO10, RICTOR, RASAL2, LRRFIP1, SMYD3, PICALM, RBM39, KMT2C, HSP90AB1, GBE1, ZEB1, MBOAT2, PRELID2,
RERE, SMAD3, AMOTL1, CDK6, FNDC3B, ASPH, UTRN, ESYT2, RABGAP1L, EXT1, OGA, DOCK4, PRRC2C, LAMC1, FAF1, NPM1, JMJD1C, NEK7, ZNF292, NCOA3, KCNK1, HIVEP3, IL1RAPL1, MARCHF6, NAMPT,
SETD5, PLS3, ALCAM, HERC4, GLS2, TNS3, SLMAP, KDM3A, H1-0, DNAJC3, SH3PXD2A, BMAL2, ANKRD11, BZW1, PIBF1, COPA, FUT8, MTAP, ZMYM2, AOPEP, ZCCHC7, ATXN1, BIRC6, KIAA1217, SULF1

Decreased expression (100):
GAPDH, TMSB10, MT2A, IFITM3, POTEF, IFITM1, RPS21, CLU, B2M, S100A10, NDRG1, RPLP2, SH3BGRL3, RPS19, LOC112694756, RPS13, FTL, RPS6, RPS8, MT1X, S100A9, S100A6, PFN1, RPL11, S100A2,
PPDPF, RPLP1, EPHA2, RPS3, RPL37, CNRIP1, ALDH3A1, RPS12, GNAS, LDHA, RPL23, RPL37A, RPL12, TGM2, FTH1, LGALS1, EGR1, ID1, IFI6, LAMA5, RPL28, APLP2, S100A11, ATP5F1E, RPS23,
IFI27, IGFBP4, RPL32, RPL34, PSMA7, RPL8, HLA-B, ITGB4, RPS27, RPL35, EIF1, GUK1, RPL9, MDK, RPL36, RPL27A, LMNA, RPS25, HLA-A, HELZ2, RPL35A, RPL36A, RPL19, ARL6IP1, PKM,
CST3, GPRC5A, RPL31, TAGLN2, TPI1, MARCKS, TINAGL1, RPS14, RPS29, ISG15, YBX1, SHC1, POLR2A, RPL21, S100A4, NUCKS1, RPL30, RPL26, IFI44, PHLDA1, BSG, EEF1D, RPLP0, SERPINE1, EFHD2
